Organism: Homo sapiens
Source: Harmonizome dataset Tahoe Therapeutics Tahoe 100M Perturbation Atlas
Set type: drug perturbation
Association: gene-drug perturbation associations by differential expression of gene following drug perturbation
Measurement: gene expression by RNA-seq

Increased expression (100):
EEF2, SRRM2, FLNB, MT2A, HDAC9, HSP90AB1, PPP1R15A, LAMB3, FRMD6, UAP1, HSP90AA1, SERPINE1, MCL1, RPL35A, SHANK1, ARHGAP22, SGMS2, DNAJC5, RPS3, HSP90B1, AKAP12, RPL3, RPL12, JUN, ENTPD7,
RCOR1, FLNA, HSPA9, HNRNPA1, PCBP2, CORO1C, ATF4, RPS26, ELL2, SFTPA2, RPS12, RACK1, TM4SF19, EFNB2, RPS6, EIF5, DGKI, ADTRP, PHC2, ASAP2, FTL, RPL26, EIF4B, ENO1, NPM1,
RPL35, ZFP36L1, SMC1A, SON, RPS4X, IFI16, RPL23, RPS17, RPL37A, CRIM1, RPS8, RPL27, RPS7, YBX1, ENO2, RPS19, DCAF8, P4HB, FTH1, EPRS1, GFPT2, MYC, ZBTB38, MYH9, PTPN1,
EXT1, EEF1A1, GTPBP2, IARS1, RPL36, SLC7A1, EFL1, PHLDA1, SUPT16H, USO1, SET, IER2, RPS3A, EEF1G, PGM3, SFPQ, TLN1, HIVEP2, TCOF1, EGR1, CIB1, EIF3A, CACNA2D1, NSUN6, CLIC1

Decreased expression (100):
- GAPDH (glyceraldehyde-3-phosphate dehydrogenase)
- ACTG1 (actin gamma 1)
- DLC1 (DLC1 Rho GTPase activating protein)
- ITGB1 (integrin subunit beta 1)
- TTR (transthyretin)
- PTK2 (protein tyrosine kinase 2)
- SEMA3A (semaphorin 3A)
- PABPC1 (poly(A) binding protein cytoplasmic 1)
- UBR5 (ubiquitin protein ligase E3 component n-recognin 5)
- RAD21 (RAD21 cohesin complex component)
- DIAPH3 (diaphanous related formin 3)
- ZFAND3 (zinc finger AN1-type containing 3)
- TRIO (trio Rho guanine nucleotide exchange factor)
- LPP (LIM domain containing preferred translocation partner in lipoma)
- PARD3 (par-3 family cell polarity regulator)
- SBF2 (SET binding factor 2)
- MTAP (methylthioadenosine phosphorylase)
- RBM39 (RNA binding motif protein 39)
- USP3 (ubiquitin specific peptidase 3)
- RLF (RLF zinc finger)
- ADAMTS6 (ADAM metallopeptidase with thrombospondin type 1 motif 6)
- SRPK2 (SRSF protein kinase 2)
- GNAS (GNAS complex locus)
- MKLN1 (muskelin 1)
- TPD52 (tumor protein D52)
- HNRNPK (heterogeneous nuclear ribonucleoprotein K)
- RBPJ (recombination signal binding protein for immunoglobulin kappa J region)
- ERO1A (endoplasmic reticulum oxidoreductase 1 alpha)
- BBX (BBX high mobility group box domain containing)
- TEAD1 (TEA domain transcription factor 1)
- SNX14 (sorting nexin 14)
- ARID2 (AT-rich interaction domain 2)
- MNAT1 (MNAT1 component of CDK activating kinase)
- MARCHF6 (membrane associated ring-CH-type finger 6)
- BTAF1 (B-TFIID TATA-box binding protein associated factor 1)
- NABP1 (nucleic acid binding protein 1)
- MAP4K5 (mitogen-activated protein kinase kinase kinase kinase 5)
- TPT1 (tumor protein, translationally-controlled 1)
- POLR2A (RNA polymerase II subunit A)
- NUP58 (nucleoporin 58)
- WAC (WW domain containing adaptor with coiled-coil)
- ASAP1 (ArfGAP with SH3 domain, ankyrin repeat and PH domain 1)
- CAPZA1 (capping actin protein of muscle Z-line subunit alpha 1)
- TNFRSF10D (TNF receptor superfamily member 10d)
- PCNX4 (pecanex 4)
- ARID4B (AT-rich interaction domain 4B)
- NFKBIZ (NFKB inhibitor zeta)
- FOXJ3 (forkhead box J3)
- TRAM1 (translocation associated membrane protein 1)
- TMEM123 (transmembrane protein 123)
- ZNF292 (zinc finger protein 292)
- TRPC4AP (transient receptor potential cation channel subfamily C member 4 associated protein)
- RTN4 (reticulon 4)
- RPL6 (ribosomal protein L6)
- AHNAK (AHNAK nucleoprotein)
- PUM2 (pumilio RNA binding family member 2)
- TAS2R14 (taste 2 receptor member 14)
- RAB1A (RAB1A, member RAS oncogene family)
- COG5 (component of oligomeric golgi complex 5)
- ALCAM (activated leukocyte cell adhesion molecule)
- CNOT4 (CCR4-NOT transcription complex subunit 4)
- NAMPT (nicotinamide phosphoribosyltransferase)
- NR6A1 (nuclear receptor subfamily 6 group A member 1)
- RPS24 (ribosomal protein S24)
- NUFIP2 (nuclear FMR1 interacting protein 2)
- KMT2C (lysine methyltransferase 2C)
- SPAG9 (sperm associated antigen 9)
- TM4SF1 (transmembrane 4 L six family member 1)
- SEPTIN7 (septin 7)
- PPP1CC (protein phosphatase 1 catalytic subunit gamma)
- PPP2R2A (protein phosphatase 2 regulatory subunit Balpha)
- YWHAZ (tyrosine 3-monooxygenase/tryptophan 5-monooxygenase activation protein zeta)
- TCF12 (transcription factor 12)
- BIRC6 (baculoviral IAP repeat containing 6)
- CSE1L (chromosome segregation 1 like)
- CDK17 (cyclin dependent kinase 17)
- RPL32 (ribosomal protein L32)
- EIF3H (eukaryotic translation initiation factor 3 subunit H)
- ARL6IP1 (ARL6 interacting reticulophagy regulator 1)
- ADAM9 (ADAM metallopeptidase domain 9)
- TAF1D (TATA-box binding protein associated factor, RNA polymerase I subunit D)
- CLTC (clathrin heavy chain)
- ACTR2 (actin related protein 2)
- HNRNPA2B1 (heterogeneous nuclear ribonucleoprotein A2/B1)
- RPL7 (ribosomal protein L7)
- KMT2E (lysine methyltransferase 2E (inactive))
- TFRC (transferrin receptor)
- LCORL (ligand dependent nuclear receptor corepressor like)
- OLA1 (Obg like ATPase 1)
- RPL38 (ribosomal protein L38)
- USP34 (ubiquitin specific peptidase 34)
- HIF1A (hypoxia inducible factor 1 subunit alpha)
- CNOT1 (CCR4-NOT transcription complex subunit 1)
- ATAD2 (ATPase family AAA domain containing 2)
- TASOR2 (transcription activation suppressor family member 2)
- SETD5 (SET domain containing 5)
- AP3B1 (adaptor related protein complex 3 subunit beta 1)
- NF1 (neurofibromin 1)
- RPS15 (ribosomal protein S15)
- UBA6 (ubiquitin like modifier activating enzyme 6)

Gene list: Fluvoxamine (maleate)_RKO
Fluvoxamine (maleate) perturbation in RKO cell line (Tahoe Therapeutics)
